Organism: Homo sapiens
Source: Harmonizome dataset Tahoe Therapeutics Tahoe 100M Perturbation Atlas
Set type: drug perturbation
Association: gene-drug perturbation associations by differential expression of gene following drug perturbation
Measurement: gene expression by RNA-seq

Increased expression (100):
MT2A, PSD3, POTEF, TP63, SMURF2, CAPRIN2, BCAR3, IMMP2L, MT1X, RPS12, WWTR1, SDCCAG8, SEMA3A, ZBTB38, SLC20A1, FMNL2, DST, RPL23, TFPI, IGF2BP3, VMP1, KMT2E, DPYD, IGF2BP2, TSC22D1,
ANTXR2, PTPN12, KPNA4, PMEPA1, RPS3, TNFRSF6B, BIRC3, ZFP36L1, CDK6, KMT2C, DNAH14, SFPQ, ZEB1, SRGAP1, HNRNPH1, IQCJ-SCHIP1, TPT1, DCAF6, SERPINA3, RTTN, NUCKS1, FBXL17, RPL26, DIAPH3, STAT1,
RPS19, PDE10A, BRWD1, SYNE2, HSP90AA1, YAP1, SON, LUC7L3, RPL11, TBL1XR1, CEP128, RFFL, NEK10, UBE2E3, PDLIM5, DDAH1, KTN1, PTK2, ARPC1B, OAS3, CFAP299, PRIM2, TRIP12, DIS3L2, SUPT16H,
RPL17-C18orf32, ASAP1, WDR27, FGGY, DNER, DNAJB6, TM4SF1, RPL9, PBX3, CMIP, IFITM3, VEGFC, DPH6, ASAP2, PRPF40A, THSD4, PCBP2, YBX3, BCL2L1, PDE4D, SGMS2, PRRC2C, CCDC88A, HNRNPC, RPS17

Decreased expression (100):
HSP90B1, VIM, PTMA, HSPA5, ERO1A, TMSB4X, GAPDH, NFAT5, CANX, ERRFI1, PGK1, SERPINE1, EHBP1, RAI1, APP, P4HB, SCD, TNS3, LOXL2, EFNA5, SEMA3C, EZR, MINDY2, TMEM123, TTC3,
HDLBP, GLG1, ESYT2, GNPDA1, LRRFIP1, P4HA1, MYOF, TPM4, PABPC1, YEATS2, CSMD3, BZW1, PDIA3, ENO1, RABGEF1, EPHA4, AFF4, AHNAK, GBE1, CALR, ZNF217, KDM3A, LMAN1, CD44, MAP1LC3B,
YWHAZ, TXNIP, ZMYND8, NDRG1, DOCK11, WARS1, PTPRF, KPNB1, SDK1, CADM2, SRRM2, HLA-B, SMG1, SQSTM1, PJA2, GARS1, HOOK2, SEC31A, WSB1, PRKRIP1, ANXA1, PARP14, PKM, FTH1, TNFRSF10B,
TNFRSF10D, RPS8, WDR45B, CAVIN1, PFKFB4, SPAG9, RPL38, SLC38A2, NAMPT, PLIN2, NUFIP2, HSPA9, RLF, VDAC1, ACTG1, YWHAQ, CENPF, RAP2B, MAP4K5, KRT18, UBC, CEP350, SOD2, OGA, PDIA6

Gene set: Aliskiren_MIA PaCa-2
Aliskiren perturbation in MIA PaCa-2 cell line (Tahoe Therapeutics)
